# APRT

Organism: Homo sapiens
Source: Enrichr library LINCS L1000 CRISPR KO Consensus Sigs
Set type: genes differentially expressed after knockdown, knockout, mutation or overexpression of the named gene
Resource: https://maayanlab.cloud/sigcom-lincs/#/Download

Up-regulated or higher (245):
ACAT2, ADAMTS3, ADI1, ALCAM, ALDH2, ANAPC15, ANKRD28, ANXA6, APOBEC3B, APOC1, AR, ARHGAP26, ATP8B4, AZU1, BID, BIN2, CCL5, CCNB1, CCNB2, CCNE2, CCNF, CD2, CD302, CD320, CD3D,
CD8A, CDCA4, CDH1, CDKN3, CEP55, CEP57, CFP, CHEK2, CLEC11A, CNOT9, CNPY3, COL11A1, COL21A1, CPVL, CRABP1, CRELD2, CRIP1, CRYL1, CSGALNACT1, CTNNAL1, CTSW, CXCL12, CXCL14, CXCL9, CYB561,
CYP26A1, DCPH1, DCXR, DIO1, DLGAP5, DPEP1, DPY19L4, DPYD, ECT2, EEF1D, EFCAB11, EIF4B, EMILIN1, EMP2, ERLIN2, ESR1, EVA1B, F2R, FBN2, FBP1, FBXO5, FCER1G, FCN1, FGF13, FKBP3,
FST, FSTL1, G3BP1, GALC, GATA2, GCA, GCH1, GGCT, GGH, GLB1L2, GNG11, GREM1, GSTZ1, GTF3A, GZMA, GZMB, GZMH, GZMK, HADH, HAT1, HBB, HEPH, HGF, HMGB3, HMMR,
HOXC6, HP, HSD11B1, HSD17B4, ICMT, ID2, IFITM1, IFITM2, IGFBP2, IKBKE, IL11RA, IL15, IL2RB, IRAK3, ITGA4, ITGAV, ITK, KCNE4, KCNJ2, KHK, KIF11, KIF14, KIF18B, KIF20A, KLHL9,
L1TD1, LEFTY1, LGALS1, LGALS3, LMNB2, LSM5, LY75, LYST, LYZ, MAD2L1, MELK, MMP1, MMP12, MMP9, MNAT1, MNDA, MPHOSPH9, MRPL48, MS4A3, MT1E, MT1F, MT1G, MT1H, MT1HL1, MT2A,
MTHFD1, MYB, MYBL1, MYO1F, MYRIP, NAAA, NKG7, NME3, NPRL2, NTS, NUDT1, NUPR1, OIP5, OLFM4, OLFML3, OSBPL8, PARM1, PCTP, PDGFA, PDGFRA, PFDN4, PFDN5, PHTF2, PIN1, PIPOX,
PLAAT4, PLAU, PLGRKT, PRC1, PRF1, PRKCQ, PRPS2, PRR16, PSPC1, PSRC1, PSTPIP2, PTGER4, PTP4A2, PXDN, PXMP2, RAB38, RBM3, RBX1, RCN1, RFC2, RPL36, RPL39L, S100A8, S100A9, SAP30,
SATB2, SCGB1D2, SCML1, SDC1, SELENBP1, SEMA4C, SFRP1, SH3YL1, SHLD2, SIVA1, SLC22A4, SLC24A3, SLC25A17, SLC25A46, SLC2A4RG, SLC75A1, SPTSSA, ST3GAL6, ST6GALNAC2, STAB1, STC1, STK3, SUB1, TBX3, TBXA2R,
TCFL5, TEX30, TFAP2C, TFDP1, TFEC, TFF3, THAP12, THY1, TNFAIP2, TOR1A, TRIM14, TSPYL5, TTK, TYRP1, UBR7, VPS51, WASHC4, XPO7, ZBTB18, ZFAND1

Down-regulated or lower (247):
KLF9, ZBTB38, TF, FCMR, APOB, RBP4, PCNA, SLC7A5, ASNS, IFRD1, FKBP4, SCNN1A, P4HA2, CAVIN1, TCF4, STK39, MBNL2, TSEN34, CHGB, PLA2G2A, DSTN, TSPAN13, RHOB, PPP1R15A, IGFBP6,
PAX5, EGR2, ARHGEF3, FGG, TGM3, SCD5, ARG2, MET, MTUS1, CD79A, INAVA, JUNB, AZGP1, FHL1, SPON1, ITIH5, KLF5, TUBA1A, MAP7, GAREM1, MALL, IVNS1ABP, FUCA1, INA, CD52,
AKAP12, VWF, TNXB, MED1, AK1, AKR1C1, BACH2, SLC26A2, GPNMB, MEF2C, KLHDC10, STAM, HSPA1A, MBP, SLC38A1, BTBD3, DENND2D, AHCYL1, WLS, SPINK1, ECM1, PAM, ETFB, TUBB2B, ACSL1,
GDF15, FLRT2, ARHGAP17, SELENOP, TAX1BP3, KRAS, EPS8L2, OSBPL9, GPRC5B, DNAJA1, A2M, CIDEC, KLF4, PSCA, EEF1A2, PIEZO2, AKR1B10, DHRS2, UGDH, CBX6, SNAP25, GSR, AGAP1, POU2AF1, TNFRSF21,
SIK1, NEFH, TNNC1, CASP2, USP47, MBOAT7, AQP1, DLD, MTF2, ZFP36, GSN, ABCA8, SLPI, LGALS3BP, MAP1LC3B, GPRC5A, ADH1B, RAB11FIP1, CIAPIN1, SCARB2, UBE2M, ABCG1, MEOX2, PEG10, FOXO1,
NEBL, HEY1, PLLP, ARNT2, FILIP1L, SEC14L1, PLPP3, HSPB8, ATF3, INHBB, ZFP36L1, ZIC1, PCSK1, SV2B, NDRG4, RASGRP1, KRT18, BTG2, KRT17, DLK1, C3, CSRP2, RNF128, TGFBR2, MYH11,
APOH, ZNF148, TUBA4A, GBP2, S100P, TRIB3, CHI3L2, EPAS1, SEZ6L2, PEG3, TCL1A, TP53BP2, RHOBTB3, CDA, MYBPC1, MX1, SCGB1A1, ALB, ATP6V1F, PFKFB3, EIF5A, CHP1, ST18, GNAS, ISG20,
NR1D2, ABLIM1, EHBP1, ZNF395, ARFIP2, IGLL1, CCDC86, AOC3, SORBS1, PTP4A1, LPL, GPM6B, DHRS9, ACOT9, SOBP, AKR1C3, KIF5B, HMOX1, BAMBI, CEACAM1, MLLT11, SORBS2, AKR1C2, CKB, BBX,
RTN1, PDE8B, IST1, CAP2, CES1, MCL1, GPC3, SLC25A4, ATP1A2, GCNT3, CD37, MAF, RND3, HSPB1, SLC6A15, RCAN1, LIMCH1, EMP1, PITX1, BLNK, TUBB2A, ADAM10, SWAP70, ADIPOQ, SCG5,
RGCC, CHAC1, GADD45A, CD79B, DYNC1LI2, MTCL1, GRIA2, RAB9A, SPRR3, MGLL, DUSP1, IER5, ITGA3, REEP1, EGR1, CPE, STMN2, TSC22D1, TUFT1, TSPAN1, MYH10, DNAJC12
